# Pravastatin (sodium)_Hs 766T

Organism: Homo sapiens
Source: Harmonizome dataset Tahoe Therapeutics Tahoe 100M Perturbation Atlas
Set type: drug perturbation
Association: gene-drug perturbation associations by differential expression of gene following drug perturbation
Measurement: gene expression by RNA-seq

Pravastatin (sodium) perturbation in Hs 766T cell line (Tahoe Therapeutics)

Increased expression (100):
FLNB STC1 ITGA6 SLC35F3 PODXL LAMC2 APLP2 MYO10 MEF2A FOSL1 SQLE ANKRD11 GRB10 FUT8 KCNMA1 SLCO4A1 MBOAT2 PSD3 ASAP2 MAP4K4 KCNK1 NAV2 OGA UBA6 ZFP36L1
POTEF RICTOR ADAMTS6 CEMIP AKAP13 BNIP3L ATP2B4 GPRC5A CSNK1E PTPN1 TIMP3 PALM2AKAP2 KIAA0040 AMOTL1 LAMC1 PCDH1 PLEKHG5 ANO1 HSD17B2 F3 HIVEP3 CD47 ATP13A3 ANXA5 B4GALT5
HERC3 RPS8 CALB1 HSP90AB1 EFHD2 MEGF6 CLMB GLS2 ITGA5 DCBLD2 TINAGL1 LIMA1 CDCP1 LRRFIP1 FNBP1L BZW1 PTHLH RPS12 LUZP1 THOC2 HNRNPA2B1 ESYT2 PPP4R1 PTPRJ S100A2
SASH1 CD9 DUSP6 UQCRB PPARG NIBAN2 PHLDB2 IBTK LAMA5 SLK RNF217 KDM6A ZNF292 VIM CBX3 LUC7L3 HDGF RAI1 ZEB1 CAP1 RASA3 EIF2S2 ITGB1 FEZ2 PLEK2

Decreased expression (100):
- GAPDH (glyceraldehyde-3-phosphate dehydrogenase)
- CD55 (CD55 molecule (Cromer blood group))
- IL1RAPL1 (interleukin 1 receptor accessory protein like 1)
- IGF2 (insulin like growth factor 2)
- TPT1 (tumor protein, translationally-controlled 1)
- LMO7 (LIM domain 7)
- HSPA5 (heat shock protein family A (Hsp70) member 5)
- RBM39 (RNA binding motif protein 39)
- LOC112694756 (uncharaterized LOC112694756)
- CD44 (CD44 molecule (IN blood group))
- MBNL2 (muscleblind like splicing regulator 2)
- FN1 (fibronectin 1)
- CAV1 (caveolin 1)
- CLU (clusterin)
- PDE4D (phosphodiesterase 4D)
- H1-0 (H1.0 linker histone)
- MBNL1 (muscleblind like splicing regulator 1)
- TMSB4X (thymosin beta 4 X-linked)
- DPYD (dihydropyrimidine dehydrogenase)
- ABL2 (ABL proto-oncogene 2, non-receptor tyrosine kinase)
- HSP90B1 (heat shock protein 90 beta family member 1)
- STAU1 (staufen double-stranded RNA binding protein 1)
- FOXP1 (forkhead box P1)
- ARFGEF2 (ARF guanine nucleotide exchange factor 2)
- AOPEP (aminopeptidase O (putative))
- CUL4B (cullin 4B)
- ANKHD1 (ankyrin repeat and KH domain containing 1)
- S100A10 (S100 calcium binding protein A10)
- OSMR (oncostatin M receptor)
- ARF1 (ARF GTPase 1)
- GNAS (GNAS complex locus)
- INTS6 (integrator complex subunit 6)
- RIGI (RNA sensor RIG-I)
- PALLD (palladin, cytoskeletal associated protein)
- MECOM (MDS1 and EVI1 complex locus)
- RPS2 (ribosomal protein S2)
- MYOF (myoferlin)
- SULF1 (sulfatase 1)
- ZNFX1 (zinc finger NFX1-type containing 1)
- VCL (vinculin)
- TXNIP (thioredoxin interacting protein)
- NFAT5 (nuclear factor of activated T cells 5)
- RALY (RALY heterogeneous nuclear ribonucleoprotein)
- DST (dystonin)
- GOLGB1 (golgin B1)
- KLF5 (KLF transcription factor 5)
- NCOA3 (nuclear receptor coactivator 3)
- ZC3HAV1 (zinc finger CCCH-type containing, antiviral 1)
- ANXA1 (annexin A1)
- HIVEP2 (HIVEP zinc finger 2)
- HLA-B (major histocompatibility complex, class I, B)
- IFIT3 (interferon induced protein with tetratricopeptide repeats 3)
- CLTC (clathrin heavy chain)
- ETS2 (ETS proto-oncogene 2, transcription factor)
- EIF4G2 (eukaryotic translation initiation factor 4 gamma 2)
- HUWE1 (HECT, UBA and WWE domain containing E3 ubiquitin protein ligase 1)
- NIPBL (NIPBL cohesin loading factor)
- SULF2 (sulfatase 2)
- YBX3 (Y-box binding protein 3)
- TKT (transketolase)
- ARHGEF10 (Rho guanine nucleotide exchange factor 10)
- ARL6IP1 (ARL6 interacting reticulophagy regulator 1)
- CSNK1A1 (casein kinase 1 alpha 1)
- ADAR (adenosine deaminase RNA specific)
- PARP4 (poly(ADP-ribose) polymerase family member 4)
- STAT1 (signal transducer and activator of transcription 1)
- ZNF217 (zinc finger protein 217)
- GNB1 (G protein subunit beta 1)
- RAI14 (retinoic acid induced 14)
- NFATC2 (nuclear factor of activated T cells 2)
- KDM3A (lysine demethylase 3A)
- MORF4L2 (mortality factor 4 like 2)
- IL6ST (interleukin 6 cytokine family signal transducer)
- ZSWIM6 (zinc finger SWIM-type containing 6)
- NPM1 (nucleophosmin 1)
- PARP14 (poly(ADP-ribose) polymerase family member 14)
- MACF1 (microtubule actin crosslinking factor 1)
- ANKRD33B (ankyrin repeat domain 33B)
- HDLBP (high density lipoprotein binding protein)
- SEC31A (SEC31 homolog A, COPII component)
- SP100 (SP100 nuclear body protein)
- EXT1 (exostosin glycosyltransferase 1)
- TXNRD1 (thioredoxin reductase 1)
- ASH1L (ASH1 like histone lysine methyltransferase)
- EPB41L1 (erythrocyte membrane protein band 4.1 like 1)
- BRIP1 (BRCA1 interacting DNA helicase 1)
- ARIH1 (ariadne RBR E3 ubiquitin protein ligase 1)
- UBC (ubiquitin C)
- COPB1 (coat protein complex I subunit beta 1)
- RAB10 (RAB10, member RAS oncogene family)
- CDK13 (cyclin dependent kinase 13)
- TNRC6B (trinucleotide repeat containing adaptor 6B)
- EIF1 (eukaryotic translation initiation factor 1)
- CSE1L (chromosome segregation 1 like)
- DHRS3 (dehydrogenase/reductase 3)
- VDAC1 (voltage dependent anion channel 1)
- ERC2 (ELKS/RAB6-interacting/CAST family member 2)
- ACTG1 (actin gamma 1)
- TRPC4AP (transient receptor potential cation channel subfamily C member 4 associated protein)
- PTTG1IP (PTTG1 interacting protein)
